Set: CPC013 MCF7 24H-BRD-U37049823-10.0
Species: Homo sapiens
Database: Enrichr library LINCS L1000 Chem Pert
Set type: genes differentially expressed after treatment with a drug or compound
Resource: https://clue.io/

Up-regulated or higher (58):
PROS1, BHLHE40, PLSCR3, PLS1, RNF34, ABCA1, ADCYAP1, CDC14A, TRIM13, COCH, IL17RC, DNMT3L, TAF1A, PKP3, CASP6, PTGES, ASRGL1, ARHGAP12, SNCA, PRKAG2, ADH5, DPM2, RAB21, CFH, FAIM,
LSM14A, MARS1, TOR1AIP1, GDI2, PXMP2, HUS1, COPS8, PTK2B, CCDC144A, CCL25, AKR1C2, GYS1, EPN2, CDKN2D, SMC1A, AMACR, AP2S1, CACNG5, ATP11B, AKT1, PNP, FBXL12, INVS, CRBN, FOXF1,
TBC1D1, TRPM3, AASS, HBS1L, DNAJC6, PMM2, UBQLN2, PTGDR

Down-regulated or lower (46):
- ZDHHC6 (zDHHC palmitoyltransferase 6)
- SMC4 (structural maintenance of chromosomes 4)
- DENR (density regulated re-initiation and release factor)
- ATP6V1D (ATPase H+ transporting V1 subunit D)
- GABPB1 (GA binding protein transcription factor subunit beta 1)
- RAB27A (RAB27A, member RAS oncogene family)
- ASB8 (ankyrin repeat and SOCS box containing 8)
- GUCY1A2 (guanylate cyclase 1 soluble subunit alpha 2)
- ERN1 (endoplasmic reticulum to nucleus signaling 1)
- ALAD (aminolevulinate dehydratase)
- DFFB (DNA fragmentation factor subunit beta)
- ASXL2 (ASXL transcriptional regulator 2)
- HADHB (hydroxyacyl-CoA dehydrogenase trifunctional multienzyme complex subunit beta)
- EPX (eosinophil peroxidase)
- CHI3L1 (chitinase 3 like 1)
- ASB4 (ankyrin repeat and SOCS box containing 4)
- FGF18 (fibroblast growth factor 18)
- FOXG1 (forkhead box G1)
- TMEM109 (transmembrane protein 109)
- PIN1 (peptidylprolyl cis/trans isomerase, NIMA-interacting 1)
- EXT2 (exostosin glycosyltransferase 2)
- SOCS2 (suppressor of cytokine signaling 2)
- KIFBP (kinesin family binding protein)
- NOP14-AS1 (NOP14 antisense RNA 1)
- FKBP1A (FKBP prolyl isomerase 1A)
- RNMT (RNA guanine-7 methyltransferase)
- CAPN9 (calpain 9)
- DNASE1L1 (deoxyribonuclease 1 like 1)
- LBR (lamin B receptor)
- CASQ2 (calsequestrin 2)
- HYOU1 (hypoxia up-regulated 1)
- PLEKHH3 (pleckstrin homology, MyTH4 and FERM domain containing H3)
- CD86 (CD86 molecule)
- ARL1 (ARF like GTPase 1)
- ME2 (malic enzyme 2)
- FLJ11292
- CLSTN1 (calsyntenin 1)
- CNOT4 (CCR4-NOT transcription complex subunit 4)
- SLC35F2 (solute carrier family 35 member F2)
- ADI1 (acireductone dioxygenase 1)
- APC2 (APC regulator of Wnt signaling pathway 2)
- SATB1 (SATB homeobox 1)
- ACTB (actin beta)
- CES3 (carboxylesterase 3)
- CLINT1 (clathrin interactor 1)
- BBS4 (Bardet-Biedl syndrome 4)
